Organism: Rattus norvegicus
Source: Enrichr library DrugMatrix
Set type: genes differentially expressed in rat or human cells and tissues after a compound
Resource: https://ntp.niehs.nih.gov/drugmatrix/

Up-regulated or higher (300):
A2m, Aadac, Abcb11, Abcb6, Abcc2, Acaa1b, Acaa2, Acad8, Acadm, Acsl3, Acsl4, Acta2, Adi1, Adora3, Auh, Ahcy, Ak2, Alb, Ammecr1l, Ankrd13c, Ap2m1, Apoa2, Apoa5, Arf4, Arl8b,
As3mt, Asgr2, Aspg, Tat, Atosa, Atp1b1, Atp2b1, Atp5mc3, Atp5po, Avpr1a, Babam2, Bag3, Banf1, Bckdhb, Bri3, Bsg, C1qbp, C5l1, Canx, Ccl6, Cd63, Cd74, Cdc50a, Cdkn1a, Cdo1,
Cebpa, Cela1, Cept1, Cfap20, Cfl1, Chka, Cisd1, Clk4, Clpx, Cltc, Cmbl, Cmpk1, Cnppd1, Col18a1, Cox19, Cpt1a, Crem, Crot, Csad, Cth, Ctsl, Cxcl1, Cyb5a, Cycs, Cyp1a2,
Cyp2c22, Cyp2e1, Cyp3a18, Cyp51, Cyp7a1, Ddx27, Decr1, Dennd5a, Diaph1, Dio1, Uox, Dpyd, Dynll2, Ebpl, Ece1, Eif2b4, Eif4a1, Eif5, Emc3, Enc1, Ephx2, Esd, Etf1, Ethe1, Fabp1,
Fetub, Fgf9, Fmo3, Fmo5, Fth1, Gamt, Gchfr, Gck, Gda, Gdi2, Gldc, Glod5, Gls2, Glul, Gnmt, Grpel1, Gsta2, Gstm1, Gstt3, Hadh, Hao2, Havcr1, Herpud1, Hhex, Hmga2,
Hp, Hprt1, Hsd17b6, HSD3B, Hspe1, Ifrd1, Il6r, Immt, Irf2bpl, Isca2, Itpa, Ivd, Ivns1abp, Junb, Klf9, Lamp1, Ldha, Ldhal1, Lsr, Luc7l2, Lurap1l, Macrod1, Map2k5, Mat1a, Mbl1,
Mdh2, Mfsd2a, Micos10, Mif, Mmp2, Mpc1, Mpnd, Mpst, Mrpl16, Mrps12, Mrps30, Mtarc2, Mtss1, Myadm, Ndufa5, Ndufb11, Nedd4l, Nedd8, Nell2, Nifk, Ninj1, Nipsnap1, Nipsnap3a, Nlgn2, Nme1,
Nme2, Nob1, Nop58, Nr1h4, Nr1i2, Nrbp2, Nudt21, Nudt4, Nupr1, Osbpl9, Pah, Papolb, Pck1, Pdcd2, Pemt, Per1, Pgrmc1, Phb2, Pigr, Pkdcc, Pkp2, Plbd2, Plekhf1, Pnpla2, Pnrc1,
Polg2, Popdc2, Ppa1, Ppp1cb, Ppp1r3c, Ppp2ca, Ppp3r1, Prodh1, Psmb7, Psmc1, Psmc2, Psme2, Pttg1ip, Pxmp4, Rapgef5, Rbis, Rbp1, Rcl1, Rdh16, Reep6, Retreg1, RGD1561181, RGD1563521, RGD1564906, Rnasek,
Rnf128, Rnf139, Rnf8, Rpl10, Rpl10a, Rpl12, Rpl23, Rpl39, Rps11, Rps19, Rps20, Rps3a, Rps6, Rpsa, Sar1b, Scn4a, Sds, Sec22b, Selenoi, Serbp1, Serpina10, Serpina3n, Slc16a1, Slc22a1, Slc22a18,
Slc25a25, Slc2a2, Slc38a2, Slc38a3, Slc39a4, Smim14, Snrnp25, Snrpel1, Snx5, Spp2, Srsf11, Ssr2, Stard10, Stat3, Sult1e1, Sumo3, Tacr1, Tagln2, Tarbp2, Tcp11l2, Tfrc, Tgoln2, Timm13, Tmed10, Tmed7,
Tmed9, Tmem256, Tnfrsf12a, Tnfsf12, Tns1, Top1, Tram1, Tsc22d3, Tsku, Txn1, Uba2, Ube2b, Ube2g2, Ubl3, Ugdh, Upb1, Uqcrc2, Vdr, Vmp1, Wbp1l, Wdr12, Wfdc2, Zfp189, Zfp354a, Zfp36

Down-regulated or lower (300):
Abhd14b, Acadvl, Acly, Acox2, Acsl1, Acss2, Acy1, Adamtsl4, Adh1c, Adh4, Adhfe1, Adipor2, Adtrp, Akr1c14, Akr7a3, Aldh3a2, Amacr, Amfr, Anapc11, Ang, Aox1, Apcs, Apoa1, Apoc1, Apoe,
Araf, Arap1, Arg1, Arhgef19, Arl6ip5, Asgr1, Atp5f1a, Atp5f1c, Atp5mc1, Azgp1, Baat, Bkgd, C18h18orf32, C1s, C3, C4bpa, C4bpb, C9, Ca3, Carhsp1, Cavin3, Cbll1, Cd14, Cdh1, Ces1c,
Cfi, Chmp5, Ciao2a, Cideb, Cmtr1, Cnn3, Coa5, Comt, Cope, Cops9, Copz1, Cox5a, Cox7b, Cp, Cpb2, Cpq, Csrp1, Ctdsp1, Ctsc, Cxcl12, Cyp2c6, Cyp3a23-3a1, Cyp4f6, Ddc, Dek,
Depp1, Dhrs3, Dhtkd1, Dnpep, Dpys, Dus1l, Dusp3, Ebp, Echs1, Eci3, Eef1b2, Enpp1, Ephx1, Etfb, Fabp7, Fads1, Fads2, Fahd1, Fam120a, Fasn, Fbp1, Fbxo9, Fcgrt, Fdft1, Fgb,
Ftcd, Furin, G0s2, G6pc1, Gabarap, Gbe1, Gc, Gcgr, Gckr, Gclm, Glrx3, Gne, Gnpnat1, Grhpr, Grn, Gsap, Gucy1b2, Guk1, Gusb, Hacd2, Hacl1, Hal, Helz2, Hibadh, Hikeshi,
Hmgb2, Hrg, Hsd17b10, Hsd17b2, Hspa5, Hspa8, Hypk, Iah1, Id2, Id3, Ifngr1, Ing4, Inmt, Insig2, Ip6k1, Irf7, Itih3, Kank1, Pnp, Klkb1, Kmo, Krcc1, Kynu, Lactb2, Lamtor1,
Lcat, Lgals8, Lipc, Lman1, LOC120102456, Lrp1, Lypla1, Lypla2, Macroh2a1, Mal2, Man1a1, Manf, Masp2, Me1, Mgat3, Mgst1, Mrfap1, Mrpl15, Mrpl18, Mrpl41, Mrps14, Mrps33, Mrps5, Msmo1, Msrb1,
Mtarc1, Mvd, Mvk, Napa, Ndufb8, Nfe2l2, Nit1, Nit2, Nop9, Notch2, Nr1h3, Nrep, Nsdhl, Nsun2, Oaf, Oas1k, Oplah, Osgin1, Ostf1, Otc, P4hb, Pabir1, Pdia4, Pecr, Pex13,
Pgrmc2, Pitpnb, Pklr, Plbd1, Plg, Plpp6, Pc, Pon1, Pon2, Ppp1r21, Prkd3, Prodh2, Prph, Prxl2b, Psma5, Psmb10, Psmb3, Psmb4, Psmd4, Psmd5, Pts, Pxmp2, Ran, Rb1, Rcbtb2,
RGD1309362, RGD1565157, Rida, Rnase4, Rnf130, Rpl32, Rpl6, Rps15, Rps5, Rps8, Samm50, Sc5d, Scoc, Sdc2, Secisbp2l, Selenbp1, Selenop, Selenow, Serp1, Serpina3c, Serpina3m, Serpind1, Serping1, Sert1, Sigmar1,
Slc10a1, Slc25a10, Slc25a30, Slc27a2, Slc2a9, Slco2b1, Smim8, Snw1, Sod1, Sparc, Spcs3, Sptbn1, Srd5a1, Ssna1, St3gal6, Stac3, Stap2, Stat2, Stmn1, Suclg1, SULT1C1, Sult2a1, Taldo1, Tcp1, Tent2,
Tent4b, Tmbim6, Tmem176a, Tmem205, Tmem223, Tmem50a, Tmpo, Tmt1a, Trim5, Tsc22d1, Tspan31, Tst, Ttn, Tubb4b, Ube2l6, Ugp2, UGT1A6, Ugt2b15, Usp18, Vdac2, Vkorc1, Wdr13, Yrdc, Zfhx4, Zfp36l1

Set: Glimepiride-2500 mg/kg in CMC-Rat-Liver-3d
